Organism: Homo sapiens
Source: Enrichr library Drug Perturbations from GEO 2014
Set type: genes differentially expressed after treatment with a drug or compound
Resource: http://www.ncbi.nlm.nih.gov/geo/

Up-regulated or higher (55):
- SERPINB4 (serpin family B member 4)
- KRT7 (keratin 7)
- NR1D1 (nuclear receptor subfamily 1 group D member 1)
- S100A7 (S100 calcium binding protein A7)
- IVL (involucrin)
- SLC6A14 (solute carrier family 6 member 14)
- ATP12A (ATPase H+/K+ transporting non-gastric alpha2 subunit)
- SAMD9 (sterile alpha motif domain containing 9)
- FAM30A (family with sequence similarity 30 member A)
- CCL2 (C-C motif chemokine ligand 2)
- PI3 (peptidase inhibitor 3)
- SERPINB3 (serpin family B member 3)
- RHCG (Rh family C glycoprotein)
- SERPINA1 (serpin family A member 1)
- SERHL2 (serine hydrolase like 2)
- SCD (stearoyl-CoA desaturase)
- LOC100126583
- DEFB1 (defensin beta 1)
- RPS4Y1 (ribosomal protein S4 Y-linked 1)
- SERPINA3 (serpin family A member 3)
- PLAC8 (placenta associated 8)
- CEACAM1 (CEA cell adhesion molecule 1)
- NETO2 (neuropilin and tolloid like 2)
- GCNT3 (glucosaminyl (N-acetyl) transferase 3, mucin type)
- AKAP11 (A-kinase anchoring protein 11)
- RARRES1 (retinoic acid receptor responder 1)
- KLK13 (kallikrein related peptidase 13)
- ANXA3 (annexin A3)
- S100A8 (S100 calcium binding protein A8)
- CYP2B6 (cytochrome P450 family 2 subfamily B member 6)
- PIPOX (pipecolic acid and sarcosine oxidase)
- S100A2 (S100 calcium binding protein A2)
- ELF3 (E74 like ETS transcription factor 3)
- FUT3 (fucosyltransferase 3 (Lewis blood group))
- STRA6 (signaling receptor and transporter of retinol STRA6)
- KLK6 (kallikrein related peptidase 6)
- SLC12A8 (solute carrier family 12 member 8)
- SH3TC2 (SH3 domain and tetratricopeptide repeats 2)
- S100P (S100 calcium binding protein P)
- RBP1 (retinol binding protein 1)
- IGK (immunoglobulin kappa locus)
- TMPRSS4 (transmembrane serine protease 4)
- KLK10 (kallikrein related peptidase 10)
- HLA-DQA1 (major histocompatibility complex, class II, DQ alpha 1)
- ERO1A (endoplasmic reticulum oxidoreductase 1 alpha)
- S100A9 (S100 calcium binding protein A9)
- CRABP2 (cellular retinoic acid binding protein 2)
- AREG (amphiregulin)
- CALB2 (calbindin 2)
- LTF (lactotransferrin)
- HSD17B2 (hydroxysteroid 17-beta dehydrogenase 2)
- DHRS9 (dehydrogenase/reductase 9)
- GALNT14 (polypeptide N-acetylgalactosaminyltransferase 14)
- CD24 (CD24 molecule)
- SEC14L2 (SEC14 like lipid binding 2)

Down-regulated or lower (29):
- ABHD5 (abhydrolase domain containing 5, lysophosphatidic acid acyltransferase)
- ZIC1 (Zic family zinc finger 1)
- TCHH (trichohyalin)
- SLC16A7 (solute carrier family 16 member 7)
- PLA2G7 (phospholipase A2 group VII)
- PDE6A (phosphodiesterase 6A)
- MFAP5 (microfibril associated protein 5)
- DBT (dihydrolipoamide branched chain transacylase E2)
- FAR2 (fatty acyl-CoA reductase 2)
- COL5A2 (collagen type V alpha 2 chain)
- HGD (homogentisate 1,2-dioxygenase)
- AMACR (alpha-methylacyl-CoA racemase)
- HBB (hemoglobin subunit beta)
- ALG11 (ALG11 alpha-1,2-mannosyltransferase)
- CPM (carboxypeptidase M)
- MOCOS (molybdenum cofactor sulfurase)
- MC5R (melanocortin 5 receptor)
- BEAN1 (brain expressed associated with NEDD4 1)
- SRPX2 (sushi repeat containing protein X-linked 2)
- HSD3B1 (hydroxy-delta-5-steroid dehydrogenase, 3 beta- and steroid delta-isomerase 1)
- HAO2 (hydroxyacid oxidase 2)
- H1-2 (H1.2 linker histone, cluster member)
- FA2H (fatty acid 2-hydroxylase)
- BCAT2 (branched chain amino acid transaminase 2)
- PECR (peroxisomal trans-2-enoyl-CoA reductase)
- SORD (sorbitol dehydrogenase)
- TF (transferrin)
- C1QTNF3 (C1q and TNF related 3)
- LYVE1 (lymphatic vessel endothelial hyaluronan receptor 1)

Gene list: isotretinoin homo sapiens gpl571 gse10433 chdir
Study: GSE10433
